CPC006 HCC515 24H-16-hydroxytriptolide-0.08
Homo sapiens, Enrichr library LINCS L1000 Chem Pert

Set type: genes differentially expressed after treatment with a drug or compound
Resource: https://clue.io/

Up-regulated or higher (148):
- APMAP (adipocyte plasma membrane associated protein)
- GHR (growth hormone receptor)
- EFR3B (EFR3 homolog B)
- FAM174C (family with sequence similarity 174 member C)
- ITGAE (integrin subunit alpha E)
- CLASP2 (cytoplasmic linker associated protein 2)
- IKBKE (inhibitor of nuclear factor kappa B kinase subunit epsilon)
- P2RY2 (purinergic receptor P2Y2)
- ENTPD4 (ectonucleoside triphosphate diphosphohydrolase 4)
- CCL17 (C-C motif chemokine ligand 17)
- P2RY14 (purinergic receptor P2Y14)
- CNPPD1 (cyclin Pas1/PHO80 domain containing 1)
- C6orf62 (chromosome 6 open reading frame 62)
- TMEM156 (transmembrane protein 156)
- SZRD1 (SUZ RNA binding domain containing 1)
- DNAJC22 (DnaJ heat shock protein family (Hsp40) member C22)
- EIF3B (eukaryotic translation initiation factor 3 subunit B)
- DCAF11 (DDB1 and CUL4 associated factor 11)
- CDC14A (cell division cycle 14A)
- APRT (adenine phosphoribosyltransferase)
- AASS (aminoadipate-semialdehyde synthase)
- TAF1A (TATA-box binding protein associated factor, RNA polymerase I subunit A)
- TADA3 (transcriptional adaptor 3)
- ADAP1 (ArfGAP with dual PH domains 1)
- SASH3 (SAM and SH3 domain containing 3)
- TANK (TRAF family member associated NFKB activator)
- ATP6V0A2 (ATPase H+ transporting V0 subunit a2)
- FAM182B (family with sequence similarity 182 member B)
- GCLC (glutamate-cysteine ligase catalytic subunit)
- ATP8A2 (ATPase phospholipid transporting 8A2)
- PHGDH (phosphoglycerate dehydrogenase)
- H2AZ1 (H2A.Z variant histone 1)
- DSTNP2 (DSTN pseudogene 2)
- WFDC8 (WAP four-disulfide core domain 8)
- CCDC25 (coiled-coil domain containing 25)
- ABCA5 (ATP binding cassette subfamily A member 5)
- CLEC4A (C-type lectin domain family 4 member A)
- THAP12 (THAP domain containing 12)
- DNAJB12 (DnaJ heat shock protein family (Hsp40) member B12)
- CEP104 (centrosomal protein 104)
- PAGR1 (PAXIP1 associated glutamate rich protein 1)
- TMEM230 (transmembrane protein 230)
- RBCK1 (RANBP2-type and C3HC4-type zinc finger containing 1)
- ATXN2L (ataxin 2 like)
- KCNJ5 (potassium inwardly rectifying channel subfamily J member 5)
- RAB3GAP1 (RAB3 GTPase activating protein catalytic subunit 1)
- ANKMY1 (ankyrin repeat and MYND domain containing 1)
- AKR7A2 (aldo-keto reductase family 7 member A2)
- RAC2 (Rac family small GTPase 2)
- HSPH1 (heat shock protein family H (Hsp110) member 1)
- NOP14-AS1 (NOP14 antisense RNA 1)
- EI24 (EI24 autophagy associated transmembrane protein)
- C2orf68 (chromosome 2 open reading frame 68)
- NOX4 (NADPH oxidase 4)
- ZZZ3 (zinc finger ZZ-type containing 3)
- PRDM5 (PR/SET domain 5)
- STUM (stum, mechanosensory transduction mediator homolog)
- PNP (purine nucleoside phosphorylase)
- CDC14B (cell division cycle 14B)
- NFKBIA (NFKB inhibitor alpha)
- IDH3A (isocitrate dehydrogenase (NAD(+)) 3 catalytic subunit alpha)
- ZNF430 (zinc finger protein 430)
- RARB (retinoic acid receptor beta)
- DNAJC16 (DnaJ heat shock protein family (Hsp40) member C16)
- IGHM (immunoglobulin heavy constant mu)
- FDFT1 (farnesyl-diphosphate farnesyltransferase 1)
- CALU (calumenin)
- GMPPA (GDP-mannose pyrophosphorylase A)
- APBB2 (amyloid beta precursor protein binding family B member 2)
- APOE (apolipoprotein E)
- AAK1 (AP2 associated kinase 1)
- HSPA13 (heat shock protein family A (Hsp70) member 13)
- ELP4 (elongator acetyltransferase complex subunit 4)
- DCTD (dCMP deaminase)
- YME1L1 (YME1 like 1 ATPase)
- ABI3BP (ABI family member 3 binding protein)
- APOL5 (apolipoprotein L5)
- XK (X-linked Kx blood group antigen, Kell and VPS13A binding protein)
- MSX1 (msh homeobox 1)
- ABI2 (abl interactor 2)
- P4HA2 (prolyl 4-hydroxylase subunit alpha 2)
- CAPN10 (calpain 10)
- HLA-DRA (major histocompatibility complex, class II, DR alpha)
- CYP2E1 (cytochrome P450 family 2 subfamily E member 1)
- DMAC2 (distal membrane arm assembly component 2)
- PTGDR (prostaglandin D2 receptor)
- ZZEF1 (zinc finger ZZ-type and EF-hand domain containing 1)
- FZD1 (frizzled class receptor 1)
- RAD50 (RAD50 double strand break repair protein)
- DRD1 (dopamine receptor D1)
- THRA (thyroid hormone receptor alpha)
- CCND2 (cyclin D2)
- EPB41L1 (erythrocyte membrane protein band 4.1 like 1)
- TAX1BP1 (Tax1 binding protein 1)
- FEN1 (flap structure-specific endonuclease 1)
- CFH (complement factor H)
- RTN3 (reticulon 3)
- BCL7C (BAF chromatin remodeling complex subunit BCL7C)
- ITSN1 (intersectin 1)
- TCF12 (transcription factor 12)
- CHAC1 (ChaC glutathione specific gamma-glutamylcyclotransferase 1)
- SND1-IT1 (SND1 intronic transcript 1)
- FRS2 (fibroblast growth factor receptor substrate 2)
- DPM2 (dolichyl-phosphate mannosyltransferase subunit 2, regulatory)
- BAP1 (BRCA1 associated deubiquitinase 1)
- NOS2 (nitric oxide synthase 2)
- COPS7B (COP9 signalosome subunit 7B)
- AP2S1 (adaptor related protein complex 2 subunit sigma 1)
- PROM1 (prominin 1)
- SEPTIN6 (septin 6)
- DYRK2 (dual specificity tyrosine phosphorylation regulated kinase 2)
- HUNK (hormonally up-regulated Neu-associated kinase)
- EPS8L1 (EPS8 signaling adaptor L1)
- TBC1D31 (TBC1 domain family member 31)
- C2CD2L (C2CD2 like)
- H2BC4 (H2B clustered histone 4)
- NR4A3 (nuclear receptor subfamily 4 group A member 3)
- JUN (Jun proto-oncogene, AP-1 transcription factor subunit)
- ODR4 (odr-4 GPCR localization factor homolog)
- ZNF84 (zinc finger protein 84)
- DNAJC6 (DnaJ heat shock protein family (Hsp40) member C6)
- C1orf116 (chromosome 1 open reading frame 116)
- IFT122 (intraflagellar transport 122)
- LMO4 (LIM domain only 4)
- EPHX2 (epoxide hydrolase 2)
- INKA2 (inka box actin regulator 2)
- CCKBR (cholecystokinin B receptor)
- AFF1 (ALF transcription elongation factor 1)
- CARD8 (caspase recruitment domain family member 8)
- ANGEL2 (angel homolog 2)
- TM6SF1 (transmembrane 6 superfamily member 1)
- CLN8 (CLN8 transmembrane ER and ERGIC protein)
- KIF18B (kinesin family member 18B)
- KATNA1 (katanin catalytic subunit A1)
- CA3 (carbonic anhydrase 3)
- TMEM231 (transmembrane protein 231)
- CLCN4 (Cl-/H+ antiporter 4)
- UBQLN2 (ubiquilin 2)
- HUS1 (HUS1 checkpoint clamp component)
- BFSP2 (beaded filament structural protein 2)
- TEAD3 (TEA domain transcription factor 3)
- CREBL2 (cAMP responsive element binding protein like 2)
- DCAF6 (DDB1 and CUL4 associated factor 6)
- PTPRC (protein tyrosine phosphatase receptor type C)
- ZRSR2 (zinc finger CCCH-type, RNA binding motif and serine/arginine rich 2)
- HNRNPA3 (heterogeneous nuclear ribonucleoprotein A3)
- ELF5 (E74 like ETS transcription factor 5)
- MELK (maternal embryonic leucine zipper kinase)

Down-regulated or lower (134):
ABHD17A, ABHD2, ACHE, ACSL5, ADAM28, ADAMTS2, ADH5, AKAP13, AKR1C1, AKT1, ANKRD12, APOC2, ARID5A, ARID5B, ARTN, ASMT, ATP5PD, ATP6V1D, AURKA, BCL2L10, BLZF1, BTBD7, CACNA1I, CACNB1, CACYBP,
CADM4, CALR, CAPNS1, CASP10, CBS, CCDC15, CD81, CDC42EP2, CDK10, CDKN2D, CENPC, CEP57, CLN3, CLTCL1, CLUL1, CNDP2, CPLANE1, CR2, CRB1, CREBBP, CSGALNACT2, CTRB2, CYP2R1, DDX6, DENR,
DIP2A, DMP1, DNPH1, ECEL1, EDA2R, ELAVL1, EMC7, EML3, EPO, ERC2, ERG, EVX1, EXOSC4, FBXW7, FKBP1A, G6PC2, GART, GLRX, GPR161, HNF4A, HSPA1A, HTATSF1, IKBKE, IL1R1, JADE2,
JUN, KCNJ5, KNOP1, NPC1, NQO2, NRAS, NRG1, OPLAH, PHKB, PLA2G4A, PLP1, PLS3, PLSCR2, PLSCR4, PLXDC1, PLXNA1, PLXNB1, PODXL, POLR3F, POP5, PPP1R13B, PPP1R14B, PRDX6, PRSS23, QTGAL,
RFPL2, RGS5, RNASEH2A, RPL18, RPL31, SERPINB13, SERPINB3, SIKE1, SLC22A1, SLC29A1, SLC30A10, SLC38A6, SLC38A7, SLC3A2, SMNDC1, SNAPC3, SOD2, SOX11, SPAG7, SPINK2, SPN, SPPL2B, SRC, SRGN, SSTR3,
STK25, THAP11, TIMM9, TNFRSF4, TRAM2, TRAPPC13, YRDC, ZBTB35, ZMYM2
